Organism: Homo sapiens
Source: CM4AI KOLF21J CRISPRi Gene Perturbation Atlas, Harmonizome

Up-regulated genes (213):
CASQ2, KRT17, BDKRB2, TMPRSS12, ZNF680, RBM23, EBF2, PCDHA11, TTC3, SLC38A8, C13orf42, TEX29, NT5DC4, MEIS1, TAS2R19, KLF4, OR2A1, EGR2, PTBP2, HIC1, NXPH3, TP53INP2, FOXE3, ASCL3, TERF2,
LBX2, ZNF354A, ACKR1, ANXA8, OTOF, PRRT4, SLC28A2, PTH2, XKR3, ERMN, TNFSF10, EPHA5, KCNIP3, ZNF534, APBB1IP, OR9H1, NLRP6, SLC46A3, FSCN3, GARIN6, ZNF99, PURA, FMR1NB, OVOL1, EIF4E1B,
STX11, PDYN, HLF, CRYBB3, PTPN22, SIRT7, LZTS3, GATA2, ABCA4, CXCR4, GATA4, OR56A4, PLGLB2, BATF, SLC52A1, EBI3, CDKL2, ARMC12, LPAR1, OR8D4, ATP13A5, FAM167A, CORIN, PCDHGB2, ANKRD63,
NOTO, ROPN1, DEPP1, HIVEP3, MAP3K15, USP36, SLC6A6, SLC60A1, FOXO4, ACSM6, TDRD6, PARP3, PDXP, OR2AG2, BFSP2, TERB1, CIB4, MYO1A, LOC114841035, FOXA1, DMRT1, ZPLD1, CSDC2, ARGFX, SELL,
CCR7, TMEM236, STK3, SCML4, H3-5, CRACDL, GPKOW, OR2D3, LINGO3, ARHGAP11B, KCNC2, MRPL12, PLA1A, PAGE4, SVOP, TSLP, CD79A, ALLC, TEX48, C6orf118, CLEC6A, ASIC4, PTPRH, F5, ZNF365,
C3orf22, PRDX1, KY, SMIM45, GPR149, SFTPB, CD38, LOC124904542, UBE2L5, KRABD5, SELENOW, GMNC, SMCO1, GUCY2D, VCPKMT, ODF1, GCKR, HPX, CTSO, OR51T1, FBXO40, TMEM100, LMO1, CIMAP2, ZNF98,
KCNK15, NPW, GNA11, SAA2, RIMBP2, EGLN1, MNX1, DYNAP, RIIAD1, LY6H, PSG6, PROKR1, ERVV-1, ATP5F1E, KCNS1, GGT5, HAPLN2, NRN1, RIC1, DEFB124, BRICD5, TARM1, AK8, DMBX1, NAPEPLD,
PADI3, C1orf216, CHST5, ATP5IF1, RETREG3, CHURC1, SERPINA1, FOXA2, GREM1, OR52N2, ABCA13, SLC31A2, EMC9, SEMA3G, RPTOR, KCNE2, C1GALT1C1, CLDN14, OR52E5, IRX3, SAXO4, ZCCHC12, SEZ6L2, RORC, SERPINC1,
LGSN, SRPK3, DYNLRB2, PRDM16, B9D2, DPPA2, HSD3B7, SMLR1, KCNE1, VTN, POU4F3, NRGN, OAS3

Silenced gene: ANKFY1
